Organism: Homo sapiens
Source: CM4AI KOLF21J CRISPRi Gene Perturbation Atlas, Harmonizome

Up-regulated genes (241):
ABCA13, ABCA4, ACOT4, ACRBP, ADAM2, ADAM7, ADRA1B, AGBL4, AKT1S1, AMBP, ANKRD2, ANOS1, API5, APOA5, APOL3, APPBP2, ASB12, ASB5, ASIC4, ASPHD1, AWAT1, B4GALNT1, BSND, C13orf46, C18orf63,
C2orf76, CCDC154, CCR3, CCR4, CCZ1B, CDCP2, CFAP74, CFI, CHRNA5, CHRND, CLCNKA, CLEC6A, CNTF, CPB2, CSAG3, CST7, CX3CL1, CYP2D6, CYP4F12, CYP4F8, DAO, DEFB134, DRC7, DRD1, EDDM3A,
EMCN, EPX, F8A1, FABP1, FABP9, FAM240A, FAM240B, FBXO40, FGF2, FGF6, FGFBP1, FKBP9, FOLR1, GALNT1, GATA3, GBP3, GC, GCNT1, GDF7, GIPC3, GK3, GLOD5, GML, GOLGA6L4, GOLGA8J,
GOLGA8T, GPR151, GRAPL, GRIA2, GSTM5, H1-3, H2BK1, H4C15, HBA2, HBM, HDHD2, HELT, HGD, HHATL, HORMAD2, HSDL2, HTR3B, IL12B, IL17REL, IL5RA, IMPG2, IP6K3, IRX5, ITIH3, KCNK15,
KCNK17, KLF2, KLRF1, KRT78, KRTAP2-3, LILRB3, LNP1, LOXL4, LPA, LRRC24, LRRC46, LSM11, LVRN, LY6G6C, LY6S, LYG2, LYVE1, LYZ, MAMDC4, MAPK6, MARK2, MPEG1, MPP1, MS4A14, MUC17,
MUC5B, MUC7, MYL11, NAA11, NAALAD2, NECTIN4, NEUROD2, NOX1, NPFF, NPFFR2, NPIPA9, NSMCE3, NUP214, NXPE1, NYAP2, OR2L3, OR2Z1, OR9Q1, OTOP1, PATE2, PDE7A, PDE7B, PDIA2, PDK4, PDZD9,
PF4V1, PLA2G4E, PLA2G5, PODN, POTEF, PPBP, PRAG1, PRAP1, PRICKLE4, PRRX1, PSD2, PSMB7, PTGIR, PTGS2, PTP4A1, RABEP1, RASGRP3, RBP4, RELCH, RGS22, RGS8, RHOQ, RNF227, S100G, S100Z,
SAA1, SATB2, SCN2B, SCN7A, SCN9A, SCRT2, SDSL, SEL1L2, SELE, SH2B1, SHOC1, SKAP1, SLC23A3, SLC28A1, SLC2A14, SLC2A5, SLC5A3, SLCO2A1, SLITRK1, SMIM35, SMIM45, SMN1, SNU13, SOX18, SP7,
SPATA46, SPDYE8, SPINK4, SPMIP10, SPRN, SRGN, ST3GAL4, STK40, STOX1, TAC1, TAMALIN, TAS2R13, TBC1D21, TGM1, TGM3, TIGIT, TMEM121, TMPRSS11D, TMPRSS6, TOMM40L, TRIM55, TRPV3, TSPAN32, TTLL8, TZMP1,
UBN1, UBXN6, UPF2, VCX3A, VNN2, VPS11, VWA3B, VXN, WDR27, WEE2, WNT7B, WNT8B, WT1, ZBTB40, ZMYND15, ZP2

Silenced gene: PDE6B
